Organism: Homo sapiens
Source: Harmonizome dataset Carcinogenome Chemical Perturbation Carcinogenicity Signatures
Set type: small molecule perturbation
Association: gene-small molecule perturbation associations by differential expression of gene following small molecule perturbation
Measurement: gene expression by L1000 assay

Increased expression (18):
- BUB1B (BUB1 mitotic checkpoint serine/threonine kinase B)
- TIMM22 (translocase of inner mitochondrial membrane 22)
- WDR7 (WD repeat domain 7)
- VAV3 (vav guanine nucleotide exchange factor 3)
- SLC25A14 (solute carrier family 25 member 14)
- MKNK1 (MAPK interacting serine/threonine kinase 1)
- MLLT11 (MLLT11 transcription factor 7 cofactor)
- CEBPD (CCAAT enhancer binding protein delta)
- TBX2 (T-box transcription factor 2)
- HOXA5 (homeobox A5)
- LAGE3 (L antigen family member 3)
- IKBKE (inhibitor of nuclear factor kappa B kinase subunit epsilon)
- CCL2 (C-C motif chemokine ligand 2)
- TCTN1 (tectonic family member 1)
- VEGFB (vascular endothelial growth factor B)
- ARPP21 (cAMP regulated phosphoprotein 21)
- GADD45A (growth arrest and DNA damage inducible alpha)
- WIF1 (Wnt inhibitory factor 1)

Decreased expression (17):
- S100A4 (S100 calcium binding protein A4)
- PCCB (propionyl-CoA carboxylase subunit beta)
- MSMO1 (methylsterol monooxygenase 1)
- RALGDS (ral guanine nucleotide dissociation stimulator)
- UBE3C (ubiquitin protein ligase E3C)
- RNF167 (ring finger protein 167)
- ALDOC (aldolase, fructose-bisphosphate C)
- ADRB2 (adrenoceptor beta 2)
- TUBB6 (tubulin beta 6 class V)
- XPNPEP1 (X-prolyl aminopeptidase 1)
- EZH2 (enhancer of zeste 2 polycomb repressive complex 2 subunit)
- SH3D19 (SH3 domain containing 19)
- EBNA1BP2 (EBNA1 binding protein 2)
- POLE2 (DNA polymerase epsilon 2, accessory subunit)
- STMN1 (stathmin 1)
- HMGCS1 (3-hydroxy-3-methylglutaryl-CoA synthase 1)
- TOMM34 (translocase of outer mitochondrial membrane 34)

Set: CRCGN016_MCF10A.WT.HP_24H:B19
2-methoxy-3-aminodibenzofuran 100.28 um perturbation at 24 h in MCF10A.WT.HP (Carcinogenome)
